# Tgfβ1-Mediated Mesenchymal Stromal Mds GSE107490 1

Organism: Homo sapiens
Source: Enrichr library RNAseq Automatic GEO Signatures Human
Set type: genes differentially expressed between conditions of a GEO RNA-seq study

Up-regulated or higher (250):
SUSD1 RAPH1 ASL EOGT SLC25A10 NRN1 MAN2A2 NDUFV2P1 CHST3 SLC22A15 CTTNBP2NL FAM174A CEMIP2 HK2P1 SLC17A9 SLC12A8 MNMIP1 SUN2 FLNB MGAT5 RP11-211N8.3 ENO2 CTPS1 IGHMBP2 BTN2A1
HOXB2 CORIN SMPD1 BP-2189O9.2 PLPPR2 ZNF90P1 ADAMTS7P3 SIK1 QPCTL SDC2 STAT4 ARSL PEG3 PON2 LMLN THOC3 TMEM169 DNAJA4 LRPAP1 BP-21264C1.1 CLEC11A PADI2 FAM167A SIPA1L1 B4GALNT3
ABAT ZFHX4 EPGN EN1 CHFR PCDHA2 PAK3 TNIK MAGEL2 GRM7 CDR1 TMEM175 RP11-456N14.6 ST6GAL1 PKD1L1 GTF2IP14 AC002985.3 DYNC1I1 SNX5P1 XYLT2 RELT CNN3 PITX2 RASAL2 NECTIN3
CH507-236L23.2 ACTG2 STC2 WASH7P ATP6V0D2 CRELD1 CEP170B SHROOM4 INHBB DNASE2 RGPD5 FAT1 ZSWIM6 TENM2 LNPK NRCAM ENC1 SCARF2 SLC26A2 ZFHX2 NEO1 HOXB5 SCIN TFAP2A HHIPL1
RP11-115L11.1 TEC RB1 GALNT1 TNFRSF11B RPL3P2 LUZP1 ATOSB GOLGA6A HACD2 BRSK2 ANKRD30BP1 CLDN1 AC243687.1 SLC22A14 WHRN NFASC HOXB4 NECTIN2 AC023908.1 ERO1A C2orf72 BOK ANO8 TMEM255B
MFSD11 BLTP3A GRIK2 PDE11A ASIC1 PRAG1 ADGRE5 EXT2 TRAPPC14 GPX7 SLC2A6 HOXB6 IGSF8 MAN1B1 SKAP2 ZNF432 CEP170P1 OOEP ATL1 HEYL SLC35B2 CHPF2 DOCK6 P4HA2 GAS6
MT-ND4L RP11-321N4.5 MFSD2A PLCXD1 MYOCD INTU TMEM86A ARHGAP31 URB1 PLOD3 HOXB3 CHSY3 SLC1A1 GRAMD4P7 NFE2L1 AC063976.7 PCDHB6 SIL1 ZNF732 P4HA3 RP11-494K3.2 ANKRD30B CTLA4 CLPTM1 MAP1A
MICALL1 TBC1D4 SLC4A4 GDNF FKRP NAGLU APBA2 TPST2 ZSCAN12P1 DPP3 ARMH4 SLX4 DNAJC6 PCNX3 CALHM5 FAM219A RNF180 PPP1R13B SERINC5 ITGA7 COL25A1 LIMCH1 IL11 ZNF841 TNS3
TG ITGB5 TBC1D24 MPZL3 HEY2 TMEM191A IVNS1ABP THEMIS PTTG1IP TMEM178B ANKRD20A17P EPHA2 RP11-78H18.2 SPATA13 CCDC85A CYP4F35P P4HB CDK18 HES4 HOXB7 WNT5B HAPLN1 ZNF793 PRMT2IP NDST1
IRF6 LMAN2 SRGN ANKRD20A5P TMEM132A B4GALT7 PLXNA3 NOTCH3 C3AR1 PAX8 KCNMB1 BPNT2 CH507-338C24.2 ITM2C ALX1 APCDD1L ENPP4 KCNK6 PLXDC2 DYSF ACLY TSPEAR PADI1 BHLHE40 GBE1

Down-regulated or lower (250):
AC016739.2, KIZ, RPL7AP11, THNSL1, ELK4, NUDT21, RPS18, HSPB7, ARC, MTUS1, PLB1, MTURN, GEM, TLR9, ADAMTS7P4, ALDH2, CTD-2073O6.1, POLR1D, RPS13, ECHDC3, HOXC9, HSPBAP1, EEF1A1P17, IFTAP, SLC25A5P1,
RPL21, RP4-612B15.2, GLUL, RAB40A, STAG1, SMIM11, CTB-60B18.22, ATF1, PNPLA7, EEF1A1P11, NUDT7, CASP7, RPL15, CHRAC1, RPL3, RPS3A, RPL11, TNFSF12-TNFSF13, HOXC6, RPS15A, B3GALT5, RPS20, EIF3E, ISCU, FCGR2A,
COMMD6, GCLC, RPL10A, PTMAP5, LRRC75A, HAUS6P3, EEF1A1P6, EEF1A1P26, RP11-122G18.7, RP11-96O20.4, EEF1A1P12, CCNB1IP1, RPL18, RPL12, RP11-10G12.1, EDA2R, RPS9, EIF3L, RSL24D1, OLFML2A, RP3-337H4.6, ELK3, TPT1P4, ERFE, MED21,
ENTREP2, EEF1A1P24, PTCH2, CAMK1D, C9orf85, SLC43A1, RPL7P11, PSIP1, COL21A1, EEF1A1P1, GSTM1, EIF3H, FANCL, FAM231D, LNP1, MINDY4, RP13-39P12.2, EEF1A1P30, EIF4BP7, RPS29, RPL22, LBX2, COL9A2, RP11-641D5.1, RPL23AP7,
F8A1, EEF1A1P3, CH507-9B2.4, TGIF1, CPA1, MSX1, RPL41P2, KCTD6, EIF2D, RPL7, CHURC1, MLLT3, MAML3, C1QL3, RPL23A, EEF1A1P22, RPS6, RFX8, DESI2, SNTB2, RP11-401L13.4, LTBP4, DNAJC19, EEF1A1P38, PDCD7,
PIANP, CTC-484M2.1, TCEANC2, OLFM2, RPL31, DNAAF6, PRICKLE2, GRIA1, FAXC, AHRR, CNRIP1, TBX15, HOXA11, RPL7P32, RP11-673C5.1, SHOX2, RPS8, EEF1A1P13, PLPPR4, DOCK2, FTLP2, PVRIG2P, EEF1A1P4, TRIB1, EEF1A1P29,
RPL13AP7, RAB39B, EIF4B, SMIM19, HOXA13, PYURF, LRRC28, HOXC4, RPL5, ALDH1A2, PRTFDC1, WBP1L, UBE2E3, DPH5, RP11-104D3.2, BICRAL, RIPOR3, RPL17, PAMR1, RP11-133K1.1, RPL35A, ANKRD65, RPL30, RPL32, RPS12,
PTBP2, SIX1, CH17-472G23.2, RPL34, RP5-994D16.12, CRYBG1, WDR19, DECR2, RP11-92K2.2, HLX, EEF1A1P9, RPS3AP25, FBXW2, PTPRO, IGF2BP1, PEX5L, FTLP3, THAP11, RPL3P1, RP11-439L8.2, RPS4X, SLC25A23, SCRN1, GPER1, NAMPT,
ODAD3, HESX1, SNX9, RP11-475I24.9, RPL36A, PSG4, RPS23, RP11-572P18.1, RP11-408P14.1, MALSU1, EEF1A1P8, METTL9, ZC2HC1C, OXA1L, RPS4Y1, RELN, AQP1, PGM5, IGSF5, MRPL45, MMP1, SYT7, EEF1A1P7, EEF1A1P27, EIF3FP3,
GAMT, RP11-603J24.9, SLC25A26, PLEKHB1, RPL26, RP1-130H16.18, SIX4, ITPRIPL1, RPL37, RPL18AP3, SYNE3, EEF1A1P16, MAB21L1, PLBD1, RSRC1, IFI16, HAND2, ETV1, RPS27, SLC68A1, FBN2, CCDC169-SOHLH2, BEND6, RPS4XP6, LYRM4

Study: GSE107490
